Dapagliflozin ((2S)-1,2-propanediol, hydrate)_SK-MEL-2
Homo sapiens, Harmonizome dataset Tahoe Therapeutics Tahoe 100M Perturbation Atlas

Dapagliflozin ((2S)-1,2-propanediol, hydrate) perturbation in SK-MEL-2 cell line (Tahoe Therapeutics)

Set type: drug perturbation
Association: gene-drug perturbation associations by differential expression of gene following drug perturbation
Measurement: gene expression by RNA-seq

Increased expression (100):
- MSI2 (musashi RNA binding protein 2)
- FN1 (fibronectin 1)
- NLGN1 (neuroligin 1)
- PCBP2 (poly(rC) binding protein 2)
- FMNL2 (formin like 2)
- LINGO2 (leucine rich repeat and Ig domain containing 2)
- FNDC3B (fibronectin type III domain containing 3B)
- CLIP4 (CAP-Gly domain containing linker protein family member 4)
- SPAG9 (sperm associated antigen 9)
- ANKRD11 (ankyrin repeat domain 11)
- CTNNA1 (catenin alpha 1)
- SLC39A11 (solute carrier family 39 member 11)
- MSN (moesin)
- PGK1 (phosphoglycerate kinase 1)
- RPL3 (ribosomal protein L3)
- SPTBN1 (spectrin beta, non-erythrocytic 1)
- CADM1 (cell adhesion molecule 1)
- SETD5 (SET domain containing 5)
- GBE1 (1,4-alpha-glucan branching enzyme 1)
- TPM3 (tropomyosin 3)
- HSP90AB1 (heat shock protein 90 alpha family class B member 1)
- ZFAND3 (zinc finger AN1-type containing 3)
- CHD1 (chromodomain helicase DNA binding protein 1)
- BBX (BBX high mobility group box domain containing)
- ADAM17 (ADAM metallopeptidase domain 17)
- SMG1 (SMG1 nonsense mediated mRNA decay associated PI3K related kinase)
- HELZ (helicase with zinc finger)
- ERO1A (endoplasmic reticulum oxidoreductase 1 alpha)
- NGLY1 (N-glycanase 1)
- RERE (arginine-glutamic acid dipeptide repeats)
- PKM (pyruvate kinase M1/2)
- COPA (coat protein complex I subunit alpha)
- BIRC6 (baculoviral IAP repeat containing 6)
- DLGAP1 (DLG associated protein 1)
- WAC (WW domain containing adaptor with coiled-coil)
- MCL1 (MCL1 apoptosis regulator, BCL2 family member)
- GALNT2 (polypeptide N-acetylgalactosaminyltransferase 2)
- AGAP1 (ArfGAP with GTPase domain, ankyrin repeat and PH domain 1)
- NPM1 (nucleophosmin 1)
- GARS1 (glycyl-tRNA synthetase 1)
- FAM13A (family with sequence similarity 13 member A)
- CTNNB1 (catenin beta 1)
- CCNY (cyclin Y)
- PTPRM (protein tyrosine phosphatase receptor type M)
- AKT3 (AKT serine/threonine kinase 3)
- PHF21A (PHD finger protein 21A)
- UBA6 (ubiquitin like modifier activating enzyme 6)
- RBPJ (recombination signal binding protein for immunoglobulin kappa J region)
- IGF2BP2 (insulin like growth factor 2 mRNA binding protein 2)
- CTBP2 (C-terminal binding protein 2)
- MEF2A (myocyte enhancer factor 2A)
- WDR45B (WD repeat domain 45B)
- KMT2C (lysine methyltransferase 2C)
- EGLN1 (egl-9 family hypoxia inducible factor 1)
- SEPTIN9 (septin 9)
- UBR5 (ubiquitin protein ligase E3 component n-recognin 5)
- QKI (QKI, KH domain containing RNA binding)
- MARK3 (microtubule affinity regulating kinase 3)
- HIVEP2 (HIVEP zinc finger 2)
- CA8 (carbonic anhydrase 8 (inactive))
- PPFIBP1 (PPFIB scaffold protein 1)
- HPCAL1 (hippocalcin like 1)
- DIP2C (DIP2 acetate--CoA ligase C (putative))
- ELL2 (elongation factor for RNA polymerase II 2)
- RNF145 (ring finger protein 145)
- NAV2 (neuron navigator 2)
- IGF1R (insulin like growth factor 1 receptor)
- LPP (LIM domain containing preferred translocation partner in lipoma)
- SMAD3 (SMAD family member 3)
- OGT (O-linked N-acetylglucosamine (GlcNAc) transferase)
- SSH1 (slingshot protein phosphatase 1)
- KMT2E (lysine methyltransferase 2E (inactive))
- TBL1XR1 (TBL1X/Y related 1)
- MED13L (mediator complex subunit 13L)
- OGA (O-GlcNAcase)
- IGFN1 (immunoglobulin like and fibronectin type III domain containing 1)
- CD109 (CD109 molecule)
- ATP13A3 (ATPase 13A3)
- FLNB (filamin B)
- AKAP10 (A-kinase anchoring protein 10)
- ESYT2 (extended synaptotagmin 2)
- MYH9 (myosin heavy chain 9)
- UBE2E2 (ubiquitin conjugating enzyme E2 E2)
- TFG (trafficking from ER to golgi regulator)
- NDUFA10 (NADH:ubiquinone oxidoreductase subunit A10)
- ITPR1 (inositol 1,4,5-trisphosphate receptor type 1)
- SLC25A26 (solute carrier family 25 member 26)
- UBC (ubiquitin C)
- DLG1 (discs large MAGUK scaffold protein 1)
- AFDN (afadin, adherens junction formation factor)
- SREBF2 (sterol regulatory element binding transcription factor 2)
- MKLN1 (muskelin 1)
- NUP58 (nucleoporin 58)
- CLINT1 (clathrin interactor 1)
- CHST11 (carbohydrate sulfotransferase 11)
- DSCAM (DS cell adhesion molecule)
- CKAP5 (cytoskeleton associated protein 5)
- BTAF1 (B-TFIID TATA-box binding protein associated factor 1)
- PTPN12 (protein tyrosine phosphatase non-receptor type 12)
- AKAP13 (A-kinase anchoring protein 13)

Decreased expression (100):
- MT2A (metallothionein 2A)
- GAPDH (glyceraldehyde-3-phosphate dehydrogenase)
- FMN1 (formin 1)
- SERPINE2 (serpin family E member 2)
- VIM (vimentin)
- RPS3 (ribosomal protein S3)
- IMMP2L (inner mitochondrial membrane peptidase subunit 2)
- RPLP1 (ribosomal protein lateral stalk subunit P1)
- TMSB10 (thymosin beta 10)
- HSP90AA1 (heat shock protein 90 alpha family class A member 1)
- RPL35A (ribosomal protein L35a)
- FTL (ferritin light chain)
- RPL23 (ribosomal protein L23)
- FRMD4A (FERM domain containing 4A)
- ACTG1 (actin gamma 1)
- CCND1 (cyclin D1)
- RPS6 (ribosomal protein S6)
- FRMD5 (FERM domain containing 5)
- CD44 (CD44 molecule (IN blood group))
- CDK6 (cyclin dependent kinase 6)
- CXCL8 (C-X-C motif chemokine ligand 8)
- IL1RAPL1 (interleukin 1 receptor accessory protein like 1)
- RPL11 (ribosomal protein L11)
- ANKRD1 (ankyrin repeat domain 1)
- RPL37A (ribosomal protein L37a)
- RPL34 (ribosomal protein L34)
- VDAC1 (voltage dependent anion channel 1)
- RPS21 (ribosomal protein S21)
- RACK1 (receptor for activated C kinase 1)
- DCBLD2 (discoidin, CUB and LCCL domain containing 2)
- RPLP2 (ribosomal protein lateral stalk subunit P2)
- RPS19 (ribosomal protein S19)
- RRBP1 (ribosome binding protein 1)
- TPT1 (tumor protein, translationally-controlled 1)
- ARPC1B (actin related protein 2/3 complex subunit 1B)
- PMEL (premelanosome protein)
- RPS12 (ribosomal protein S12)
- AKAP9 (A-kinase anchoring protein 9)
- RPS8 (ribosomal protein S8)
- MACROD2 (mono-ADP ribosylhydrolase 2)
- RPL9 (ribosomal protein L9)
- SLC25A5 (solute carrier family 25 member 5)
- RPL36 (ribosomal protein L36)
- ABL2 (ABL proto-oncogene 2, non-receptor tyrosine kinase)
- RPS14 (ribosomal protein S14)
- RPL38 (ribosomal protein L38)
- PNRC1 (proline rich nuclear receptor coactivator 1)
- RPL5 (ribosomal protein L5)
- MT1X (metallothionein 1X)
- UBA52 (ubiquitin A-52 residue ribosomal protein fusion product 1)
- S100A9 (S100 calcium binding protein A9)
- RPL12 (ribosomal protein L12)
- HMGB1 (high mobility group box 1)
- RPS24 (ribosomal protein S24)
- PCNX4 (pecanex 4)
- RPS29 (ribosomal protein S29)
- RPL28 (ribosomal protein L28)
- EIF1 (eukaryotic translation initiation factor 1)
- KLHL13 (kelch like family member 13)
- LGALS1 (galectin 1)
- MYL12B (myosin light chain 12B)
- RPS27A (ribosomal protein S27a)
- RPS13 (ribosomal protein S13)
- SAA2 (serum amyloid A2)
- FBXL17 (F-box and leucine rich repeat protein 17)
- HSP90B1 (heat shock protein 90 beta family member 1)
- BPTF (bromodomain PHD finger transcription factor)
- PPIP5K2 (diphosphoinositol pentakisphosphate kinase 2)
- MELTF (melanotransferrin)
- NEDD4L (NEDD4 like E3 ubiquitin protein ligase)
- RPS20 (ribosomal protein S20)
- ARPC2 (actin related protein 2/3 complex subunit 2)
- RPL35 (ribosomal protein L35)
- PDIA3 (protein disulfide isomerase family A member 3)
- RASAL2 (RAS protein activator like 2)
- RPL8 (ribosomal protein L8)
- KLF6 (KLF transcription factor 6)
- MYL12A (myosin light chain 12A)
- TBCA (tubulin folding cofactor A)
- TM4SF1 (transmembrane 4 L six family member 1)
- RPL27 (ribosomal protein L27)
- ZC3H12B (zinc finger CCCH-type containing 12B)
- SNX24 (sorting nexin 24)
- RPL19 (ribosomal protein L19)
- CBX3 (chromobox 3)
- RPL26 (ribosomal protein L26)
- RPS23 (ribosomal protein S23)
- RPS4X (ribosomal protein S4 X-linked)
- RPS16 (ribosomal protein S16)
- CLEC2D (C-type lectin domain family 2 member D)
- GSTO1 (glutathione S-transferase omega 1)
- TP63 (tumor protein p63)
- CEP128 (centrosomal protein 128)
- DNAJC2 (DnaJ heat shock protein family (Hsp40) member C2)
- CHRM3 (cholinergic receptor muscarinic 3)
- IFI16 (interferon gamma inducible protein 16)
- BRIP1 (BRCA1 interacting DNA helicase 1)
- ETV6 (ETS variant transcription factor 6)
- ZC3H6 (zinc finger CCCH-type containing 6)
- RPS15 (ribosomal protein S15)
